# Differentially Expressed Genes In ESC Vs iPSCs GSE85347

Organism: Mus musculus
Source: Enrichr library HDSigDB Mouse 2021
Set type: gene signatures collected for Huntington's disease research
Resource: https://www.hdinhd.org/

Genes (1089):
Aak1 Abat Abca3 Abcb8 Abcf2 Abhd11 Acadsb Acbd4 Acoxl Acsf3 Acsm1 Adam19 Adam22 Adam23 Adam5 Adamts1 Adamts13 Adamts17 Adamts8 Adamtsl1 Adap2 Adarb1 Adgra2 Adgrb1 Adgrb2
Adgrg2 Adgrl3 Adprhl1 Adrb2 Aebp1 Afap1l2 Agap1 Agap3 Agbl4 Ahnak Aig1 Akap5 Akr1b7 Aldh5a1 Aldh6a1 Alkal2 Alox5ap Alx1 Anapc16 Angpt1 Angptl2 Ankle1 Ankrd2 Ankrd33b Ankrd39
Ankrd54 Anks6 Ano10 Ano2 Anp32a Antxr2 Anxa2 Anxa3 Anxa6 Ap3m2 Apba1 Apela Apob Aqp3 Arfgef3 Arhgap21 Arhgap23 Arhgef9 Armc3 Armcx2 Armcx3 Armcx6 Arpin Arrdc4 Asap2
Asxl1 Atad2 Atf7ip Atf7ip2 Atmin Atp1b1 Atp2a3 Atp2b4 Atp6v0d1 Atr Auts2 Axin2 Axl B2m B3gnt9 Bag2 Bahd1 Baiap2 Baiap2l1 Bbs2 Bbs5 Bcar1 Bcl2 Bcor Bex1
Bfsp1 Bicdl1 Bicdl2 Bicral Bmp2 Bnc2 Bnip3 Bri3bp Bsnd Bst1 Bzw1 C2cd3 C2cd4a C2cd4b Cab39l Cabp7 Cacna1e Cacna1g Cacna2d2 Cacnb2 Cadm1 Calcr Cald1 Calhm1 Calhm4
Calhm6 Caln1 Camk2d Cand2 Capn15 Casp9 Casq1 Cat Cav1 Cav2 Cbx1 Cbx5 Ccdc126 Ccdc149 Ccdc170 Ccdc171 Ccdc192 Ccdc28b Ccdc30 Ccdc40 Ccdc47 Ccdc85b Ccl3 Ccn4 Ccnd1
Ccnd2 Ccr10 Cd151 Cd248 Cd34 Cd69 Cd70 Cd8a Cdc14b Cdc42ep1 Cdc42ep4 Cdh10 Cdh11 Cdh15 Cdh18 Cdip1 Cdk18 Cdk8 Cdk9 Cdx2 Celf4 Cept1 Cfap20dc Cfap43 Cggbp1
Cgref1 Chaserr Chd6 Chic2 Chmp6 Cited1 Cldn3 Clgn Clmn Clstn2 Cmtm7 Cmtr1 Cnga1 Cnot12 Cntn1 Cntnap2 Col12a1 Col18a1 Col4a5 Col8a1 Col9a3 Colgalt1 Commd2 Copg2 Coro2b
Coro6 Cox7a1 Cpeb4 Cpne8 Cpxm1 Crhbp Cryl1 Csf1 Cspg5 Cst6 Cstf2 Ctbp1 Ctrl Ctsc Ctso Cuedc1 Cul7 Cul9 Cux2 Cxcl14 Cyb5d2 Cybb Cybrd1 Cyp1b1 Cyp27a1
Daam2 Dab2 Dact1 Dact2 Dap Dbx1 Dcaf5 Dcakd Dcp1b Dcx Ddr2 Ddx17 Ddx60 Dennd3 Dera Dhrs4 Diaph3 Dio2 Dio3 Dlk2 Dlx2 Dmd Dnaaf19 Dnai4 Dnajb13
Dnajc21 Dnajc3 Dnajc6 Dnase1l1 Dner Dnm3 Dock11 Dock6 Dok1 Dpp10 Dpysl5 Dtna Dtx4 Dusp26 Dusp7 Dync2i1 Dynlt2b Ebf1 Ebf3 Ebf4 Edn1 Edn2 Eea1 Efhc2 Efr3b
Egln3 Egr4 Ehbp1l1 Eif2a Eif4e2 Elac1 Elob Elp6 Emc1 Emg1 Emilin2 Emp3 Emx2 Enc1 Eno2 Epas1 Epb41l3 Epha4 Ephb6 Erap1 Erich2 Erlin2 Errfi1 Esrp1 Esyt2
Evc Exoc4 Ext1 Ezr Fabp5 Fads3 Fahd2a Fam120c Fam161b Fam168b Fam20a Fam228b Fam241a Fam3b Fam43a Fam53c Fam89a Fancb Farp1 Fastk Fbln5 Fbxl7 Fbxo24 Fbxo4 Fbxo41
Fbxw4 Fbxw8 Fcho2 Fcrl5 Fez1 Fez2 Fezf1 Fgf11 Fgf2 Fgfr3 Fignl2 Filip1 Fjx1 Fkbp11 Fktn Flnc Flt1 Fmod Fndc10l Fndc11 Foxg1 Foxn2 Foxo1 Foxo4 Frmd4a
Fuca1 Fut4 Fut8 Gadd45a Gadd45g Gak Galnt9 Gas1 Gata3 Gc Gcc2 Gcnt4 Gdf11 Gdnf Gdpd5 Gemin5 Gemin6 Ggact Ggt7 Ghrl Gimap4 Gjb3 Gjc1 Glp1r Glul
Gnai1 Gnao1 Gnas Gng11 Gnptab Gns Golgb1 Gorasp1 Gp1bb Gpatch4 Gpr137c Gpr162 Gpr19 Gpr39 Gpr6 Gprc5a Grhl3 Grik5 Grina Grm8 Gsap Guca1a Guca1b Gzf1 H2ac13
H2ac22 H2ac4 H2aj Hagh Hand1 Hapln1 Hbegf Hcst Hdac10 Hdhd2 Heatr5a Heph Hk1 Hmga2 Hnf4g Hnrnpu Hoxa2 Hoxa5 Hoxc8 Hp Hpca Hpdl Hps1 Hsd17b14 Hspb2
Htatsf1 Htr1d Idh3b Iffo2 Ifih1 Ifitm1 Ifitm2 Ifrd1 Igf2 Igfbp4 Igfbp6 Igsf1 Igsf11 Il17c Il36a Il6 Il6st Inhbb Ints6l Invs Ip6k2 Iqsec2 Iqsec3 Irx5 Itga1
Itgb1bp1 Itpkb Itsn1 Ivd Jakmip2 Jaml Jdp2 Jmjd7 Josd1 Kank1 Kat14 Katna1 Kcnc3 Kcne1 Kcne3 Kcnh5 Kcnk12 Kcnq2 Kcnv1 Kctd12 Khdrbs2 Kif12 Kif24 Kif26b Kifc3
Kiz Klhdc9 Klhl41 Klhl5 Klk11 Klk1b3 Klkb1 Kmt5a Kmt5c Kntc1 Kpna1 Krcc1 Krt81 Krt83 Krt86 Krtap3-1 Krtap3-2 Krtap9-21 L3mbtl1 L3mbtl4 Lad1 Lama1 Lama3 Lamb1 Ldb2
Leap2 Lefty1 Lefty2 Lgals1 Lgr4 Lhb Lhfpl3 Lhpp Lhx4 Lig4 Limch1 Lin7a Lingo2 Lingo3 Lipi Lix1l Lmbr1 Lpar3 Lpl Lrfn1 Lrfn5 Lrp10 Lrp2 Lrrc14 Lrrc24
Lrrc4b Lrrc4c Lrrc66 Lrrc75b Lrrfip1 Lrrfip2 Lrrn2 Lrrtm1 Lsamp Lsm8 Ltf Ly6e Lyg1 Lyn Lyrm4 Lysmd4 Lzts1 Macroh2a2 Mael Maged2 Magi1 Mamdc2 Map1lc3a Map2 Map3k15
Map3k8 Map3k9 Map7 Map7d3 Mapk4 Marchf11 Mat2a Mb Mbnl1 Mbnl2 Me1 Mecom Mecp2 Mef2d Megf8 Meis1 Memo1 Mgat4c Mia2 Miat Miga1 Mir100hg Mllt10 Mllt6 Mme
Mob3c Morn3 Mospd2 Mpdu1 Mrc2 Mrgprf Mroh7 Mrpl2 Mrpl30 Mrpl46 Msantd3 Msi2 Msmp Msrb2 Mta1 Mtarc1 Mthfs Mtmr1 Mxra7 Myadm Myb Myh2 Myh7b Myl10 Mylk2
Myo15b Myocd Myof Myom2 Mzb1 Naaa Naaladl1 Nabp1 Nanos1 Nat1 Nceh1 Ndel1 Nebl Nedd9 Neil1 Nek6 Nek9 Neurog1 Nf1 Nf2 Nfasc Nfatc4 Nfib Nfix Nfkb2
Nfkbib Nid2 Nifk Nipsnap1 Nlgn2 Nlrx1 Nmrk1 Noct Nol4 Nop16 Nova2 Nphp1 Nppc Nptx1 Npw Nqo1 Nqo2 Nr1d1 Nr1i2 Nr2f2 Nr4a2 Nr5a2 Nrcam Nrep Nrk
Nrp1 Nt5c2 Nt5m Ntng1 Ntng2 Ntsr2 Nuak1 Nutm1 Ogdh Olfm1 Opcml Ormdl1 Osbpl8 Osgin1 Osmr Otulinl Otx2 P2rx4 P3h3 P4htm Padi1 Padi2 Paqr8 Parp8 Parpbp
Patl2 Pbx1 Pcbp3 Pcbp4 Pcdh1 Pcdh11x Pcdh18 Pcdh19 Pcdh9 Pcdha4b Pcdhb15 Pcdhb18 Pcdhb4 Pclo Pcolce Pcp4 Pcsk9 Pdcd1lg2 Pde4d Pde4dip Pde6g Pdgfa Pdgfra Pdhb Pdia2
Pdk1 Pdlim2 Pdlim5 Pdp1 Pdzk1ip1 Peak1 Penk Pet117 Pex11g Pex13 Pgam2 Pgs1 Phldb3 Phykpl Pigh Pigq Pimreg Pipox Pitpnm3 Pkib Pkp2 Pla2g2c Pla2g4b Pla2g7 Plaa
Plaur Plcl2 Plekha1 Plk2 Plk3 Plp2 Plrg1 Plxna3 Plxnd1 Pmp22 Pms2 Pnkd Pnpla8 Pogz Poli Polr1e Popdc2 Ppat Ppip5k1 Ppm1n Ppp1r17 Ppp1r1a Ppp1r21 Ppp3ca Ppp3r1
Praf2 Prdm13 Prdm14 Prex2 Prickle1 Prickle4 Prkcb Prkcq Pros1 Proser2 Prox1 Prr3 Prrg4 Prrt3 Psat1 Pskh1 Ptch1 Ptgr1 Ptk2b Ptp4a3 Ptpn14 Ptpn18 Ptx3 Pvt1 Pxylp1
Pygo2 R3hdm2 Rab11fip1 Rab12 Rab17 Rab20 Rab34 Rabgap1l Rac2 Rad51c Rai1 Rai2 Rangap1 Rap1a Rapgef3 Rarb Rasa4 Rasgef1b Rasip1 Rasl11a Rbl2 Rbm20 Rbm3 Rcan2 Rcl1
Rcn3 Rela Rer1 Rerg Rfc3 Rfk Rftn1 Rfx1 Rgl3 Rgs5 Rhbdl3 Rhoc Rhoj Rhpn1 Riiad1 Rit2 Rnf112 Rnf141 Rnf19b Rnf213 Rnpepl1 Robo1 Rora Rps6ka2 Rps6ka4
Rspo4 Rtkn2 Rtn1 Rtn4rl1 Rubcnl Runx1 Runx1t1 Runx2 Rusf1 Rwdd2b S100a3 S100a4 S100a6 S100z Samd13 Samd3 Samd7 Samhd1 Sap18 Sap30 Sat1 Saxo6 Sbspon Scaf4 Scaper
Scmh1 Scn4b Scn8a Sdc2 Sdc3 Sdccag8 Sdhaf4 Sec22b Sec31b Selenoi Selenop Sema3d Sema5a Sema5b Sema7a Septin5 Serinc2 Serinc5 Serpine2 Setbp1 Sfrp2 Sfxn5 Sgo1 Sgsm1 Sh3kbp1
Sh3pxd2a Shb Shc2 Shisa3 Shisa9 Shisal2a Shld1 Shox2 Slc12a7 Slc17a5 Slc22a2 Slc22a4 Slc24a4 Slc25a15 Slc25a23 Slc25a40 Slc30a10 Slc35a3 Slc35b3 Slc38a6 Slc39a11 Slc39a8 Slc3a2 Slc44a1 Slc7a5
Slc7a7 Slc7a8 Slco4a1 Slmap Smchd1 Smg1 Smim14 Smim19 Smim23 Smox Smug1 Snord33 Snx12 Snx24 Snx30 Sobp Socs1 Sod2 Sox15 Sox3 Sp100 Sp140 Sp2 Spata45 Specc1l
Spin4 Sptbn4 Srgap2 Ssbp2 Ssc4d Sst St3gal1 St3gal3 St3gal6 St8sia3 Stac Stambpl1 Stim2 Sting1 Stk11ip Stk39 Stmn4 Stom Stpg1 Strada Sult1a1 Susd1 Susd6 Svopl Syt3
Sytl4 Tac4 Tafa2 Tagln2 Tbc1d5 Tbc1d9b Tbx2 Tbx3 Tdrd1 Tdrd7 Tead4 Tek Tenm2 Tent5a Terf1 Tesc Tex14 Tex30 Tfdp1 Tfdp2 Tfeb Tff3 Thap2 Thg1l Timp3
Timp4 Tjp2 Tlcd3a Tle4 Tln1 Tm4sf1 Tm7sf2 Tmed5 Tmem116 Tmem121b Tmem163 Tmem175 Tmem201 Tmem213 Tmem229a Tmem234 Tmem235 Tmem86a Tmem91 Tmlhe Tmod2 Tmprss2 Tnfaip2 Tnfaip6 Tnfrsf10b
Tnfrsf11b Tnfrsf8 Tnik Tnnc1 Tnni2 Tnnt2 Tnrc18 Tns2 Tom1l1 Tox2 Tox3 Tpcn2 Tpm1 Tradd Traf1 Trappc13 Trappc6a Trappc9 Trdn Trim37 Trim38 Triqk Trmt2b Trpm4 Tspan10
Tst Ttbk1 Ttc12 Ttc17 Ttc23 Ttc32 Ttc39c Ttll11 Ttll7 Ttyh1 Tuba4a Twist1 Uba52 Ubap2l Ube2e3 Ubox5 Ubxn10 Ulk2 Upf3a Uros Ushbp1 Usp49 Utrn Vars2 Vim
Vma21 Vps26c Vps37a Vps37b Vps8 Vsnl1 Vsx2 Vwa3b Vwa8 Vwce Wdr25 Wipf1 Wls Wnt11 Wnt2b Wnt3a Wwtr1 Xkr7 Xxylt1 Yif1b Ypel1 Zbtb20 Zbtb4 Zc3h12b Zc3h12c
Zcchc12 Zcchc7 Zdhhc14 Zdhhc24 Zdhhc3 Zeb1 Zeb2 Zfp14 Zfp64 Zic5 Zmat1 Zmym5 Zranb3 Zswim8

Study: GSE85347
